Perturbed factor: SOX4 (DataSet_03_246)
Species: Homo sapiens
Database: KnockTF
Method: differential expression after knockdown or knockout of a transcription factor or cofactor; direction is not given

Most changed genes, in the source's order (500):
RPGR, KRT6A, FNDC3B, HPR, CLEC5A, SH3RF3, CDKN2B-AS1, ZNF850, ZNF543, SORCS3, SLC27A3, MIR34A, SERPIND1, GUCA2B, DNER, CHST4, KDR, PANX3, VWC2, LOC154872, ZNF808, LRIG3, RAB3GAP2, RAB25, CDRT15,
EREG, AKR1C3, GOLGA6L6, LOC283038, LOC400891, HDX, CCL26, TTC29, GALR2, DGKI, SMR3A, PNLDC1, AFAP1, ZPBP, POU4F2, COLCA1, C7orf57, GABRA3, TMEM132E, TMEM169, LOH12CR2, RNF186, C11orf65, SHPK, H2BC21,
DEFB129, OR3A3, MEIS3P1, ONECUT1, RFPL1, TAS2R16, GLYATL1, HOXA4, OR2W1, SPATA12, TIMM23, RGS7, CCDC122, LRGUK, LOC440173, ANKS3, SPINK6, MYO18B, H2AC8, KRTAP4-7, CCDC102B, OSCP1, LOC100129550, APOD, RNF2,
RPRML, ADGRE3, RAD9B, TMEM86B, BCORP1, CHRNA1, TLX3, PPBP, NKAIN1, PKD2L2, ANKRD30A, DISP2, RRN3P3, TPTE, HEPACAM2, CLRN3, LINC01553, BTBD18, BBS5, GAL, PRAMEF10, B4GALNT2, CALML6, PRSS50, ZNF70,
OR10A5, ZNF80, MNS1, NUPR1, CCDC54, FATE1, POU1F1, CDH12, COMP, CCDC121, MCHR2, FCER1G, MT4, LOC100240734, SLC26A10P, TMEM100, CYP4Z2P, HOXD11, MMP27, FAM162B, MYO5C, GRM4, LOC148696, FUZ, SPACA4,
PTGR2, LOC100288123, GALNT9, KRT20, NAA11, PAGE4, SIGLEC16, CTSE, NEURL2, ZNF600, GSX2, CYP2J2, VSTM1, LDB2, VSNL1, GALNTL6, PYGL, ZBTB42, SLC35D3, DAZL, PDE6H, DSC1, TCHH, LIN28B, MYL5,
WNT1, PDCD4, ICAM4, PKHD1L1, CCK, EDARADD, LINC02878, DGCR6L, DENND5A, IVL, QPRT, FGF8, FBXL7, ZCCHC13, FKBP1B, KRT71, CLDN20, VILL, MC4R, OSR2, CELA2B, PIWIL4, QPCTL, CSNK1A1P1, DCAF4L1,
GADL1, ASZ1, PTH, LY6G6E, ADAMTSL5, RBM46, BAALC, SULT2A1, RSPH4A, WBP2NL, TSTD2, PTPRT, SHISA4, NOG, LOC646903, CCDC148, ZNF826P, ZNF630, REEP6, RGSL1, SPATC1, DKFZp451B082, C8B, PRSS16, MYOT,
GRHL3, FAM3D, IL18RAP, NODAL, MAGEB6, C14orf39, RNF217-AS1, HCG4, GIMAP4, CLDN2, BAIAP2L1, RAB9B, ALDH1A3, CLDN7, CSPG4, SACK1C, ZNF311, PPARG, TTTY13, OIT3, ZPBP2, ZNF229, TTC16, KIAA1755, GGT1,
RNF128, AFMID, HMX2, THBS2, GAS2, TXNDC2, NLRP6, SIAH3, C9, FLG2, MC2R, HAS2, TMEM51, ACTR3C, GSG1L, ADAM6, CAND2, TTLL7, CRTAC1, ADCY8, BLNK, ZNF682, UBE2QL1, FAM167B, CNTN6,
CLIP2, KIF24, ZNF439, NANOS3, LOC100128288, PROP1, STYXL2, PLEKHG6, ATG9B, FXYD2, LOC286083, MYF6, BTN1A1, LRRC19, SPHKAP, GRIK1-AS1, TTTY7, SIGLEC11, SLC26A7, CD27, SCGB2A2, ADIPOQ, PLCB3, ZNF155, FAM106A,
MMP17, SNX29, LOC100268168, APOBEC1, DTX1, IL13RA2, SGCG, LUZP4, INSL6, TRIM58, DYDC1, SLC25A31, TMEM125, CEND1, ADGRF2P, DPYS, ANXA2P3, ODAM, IL17B, SLC2A10, CPT1C, TSLP, SLC26A8, SLC6A18, DACH2,
SIGLEC10, C19orf73, GARIN2, LOXHD1, MAS1, C8G, RGS7BP, FOS, COX6A2, NLRP14, PLA2G4C, CLCA3P, ARHGAP42, PODN, KLK5, OR5K1, NOS2, SLC27A6, ZNF563, LOC285627, ZNF749, PRR15, UGT1A6, TMEM59L, CHAD,
AACSP1, KCNS3, VIP, TMEM212, TCL1B, AICDA, NLGN4Y, RPE65, PHACTR3, USP43, KCNK4, LINC01465, ZNF853, VTCN1, TIFAB, PGBDF, GPC2, ENTPD3, LGALS4, AOX1, MMP20, CYP2C8, HESX1, PCDHA2, CHRM5,
INGX, CST9L, PRSS27, OLFML2A, ARHGEF11, H4C9, H2BC3, REG1B, CPA2, CDK5R2, CCDC142, CADPS2, DEFB123, LINC01554, UMODL1, FOLR3, SLC22A15, DCAF12L1, TM4SF18, HEY2, RP2, SPINK2, SLC47A1, KRT19P2, GNAT3,
CLEC4G, SLC30A10, TEAD1, FMO4, BEND2, HSPB2, PCDH8, NLGN1, COXFA4L3, RSPH1, CNTNAP3, MYCT1, OR51B4, STARD6, HAND1, XIRP2, LRCH2, IZUMO2, OLFM4, ABCG5, H2BC1, MAGEB3, PCDHA5, RCN3, DGKB,
SEMG1, ZFP30, CRYGB, EDN3, CLEC1A, FRMD1, ZFP57, DTWD2, AMN1, CCR1, VNN1, HRCT1, KLKB1, ENAM, OR11A1, ZSCAN10, PPP1R3C, WNT8B, ARHGAP20, SERPINB7, PTDSS2, LORICRIN, SSTR4, SCG3, UNC5D,
MAS1L, OR1F1, UCP3, MT1M, GPAT2, LYSMD1, CTRB2, CCR10, ZNF280A, MAP1LC3B2, FIGN, APOL3, ZDHHC8BP, CPNE5, ZNF324, CHP2, RHBDL1, ANXA3, NHERF2, CLIC2, PCDHGB6, CCDC24, PDCL2, ACTL9, DEFB132,
EPX, KRT2, SLC5A7, SCGB1D1, NTN4, LHX3, ZNF879, GMPR, GRP, RAPSN, TEKT3, CD8A, RFX6, ADAMTS19, EPB42, KCNN2, GPR88, RTN4R, PATE2, AMOTL2, GNAT1, ZSWIM4, MRGPRX1, LRP5L, KCNE5,
SPATA8, GPT, HHAT, KCNJ5-AS1, NUDT16L2P, P3H3, NOL4, HRC, STON1, CT62, UGT2A3, NPHS2, GCM2, TIGD6, MLNR, SPMIP5, HOTAIR, ENG, SOX3, PREX2, ANP32CP, COL24A1, FAM3B, UCA1, EXOC3-AS1
